Gene list: L-741742
Species: Homo sapiens
Database: Enrichr library LINCS L1000 Chem Pert Consensus Sigs
Set type: genes differentially expressed after treatment with a drug or compound
Resource: https://maayanlab.cloud/sigcom-lincs/#/Download

Up-regulated or higher (246):
G6PD, ABCC3, REG1A, DES, RUSC1, PRSS8, AGR2, SYNM, SGK1, GCNT3, NELL2, CHST2, ALDH3A2, F13A1, S100A10, NUP85, SPINK1, ECHDC2, AHNAK, FZD2, FLI1, PRKCA, SLC7A7, MEIS2, LGALS1,
EEF1A2, ZDHHC11, DMPK, PITX1, KRT13, ITPR1, NPTX2, TNS3, MSMO1, PHLDA1, PTPRM, ADIPOR2, USP13, FAM111A, NMU, GPRC5A, EFNA5, NHERF1, CCNB2, TUBA1A, CCP110, PYCARD, PTTG1, CYP51A1, UBP1,
MGP, COL6A1, MYCL, TMEM243, PFKM, CNN1, RFX5, IGFBP5, ZNF532, PBX1, LRP4, CCR2, HLA-DQA1, RTN2, LGALS2, HEG1, STC1, PLAC8, FGFR2, GALC, CD93, PLN, FN1, CA11, ESPL1,
SLC4A4, REG1B, HERPUD1, POSTN, ATP2B1, HDAC9, RTN3, TRIM16, KCNJ16, TRPA1, PLCB1, TRIM44, SPINK4, BAG3, ESRP2, PMP22, HLA-DQB1, FXYD6, CPVL, TMC5, LYZ, OLFM4, PPM1H, MAOA, CCL11,
HHEX, CSTA, SC5D, HACD1, CA9, NR2F1, CST3, PRUNE2, CFD, MDFIC, CRABP2, GTPBP8, DPYD, PMM2, SST, KLK12, PAPSS2, S100A8, PLIN2, MTMR11, GNAS, EPN2, PRKAR2B, MUC4, FOXF1,
PDGFRA, AXIN1, HMGCS1, RNPEP, CD302, SNX10, TFF1, TMSB15A, GRHL2, TBX2, SEC23B, SNCA, LZTS3, KRT18, SLC16A5, CD70, CTSZ, FCGBP, P3H2, SVIL, IFI30, STX3, SHTN1, PEG10, PTGIS,
FBXL14, DHCR24, BPIFA1, RNASE6, FMOD, SCD5, ANP32A, CERS6, SCD, TM4SF1, SQLE, SLC2A3, DEFA5, CHN2, LCN2, PCP4, PAN2, REG3A, CORO1B, SRC, ABCC5, FBP1, NXN, GPD1L, CPE,
SLCO2A1, ISL1, SALL2, C7, NCAPD2, ACAT2, MYH14, PLK1, MBOAT7, ACTG2, NRP1, DMXL2, GSTA1, SI, CD4, CTSH, ZNF467, STON1, FHL1, LMOD1, MGAM, NCAM1, IL10RA, FADS1, PAK1,
ENC1, DPYSL2, TNNT1, NTS, GCG, TCEAL2, CITED2, DUOX2, KLK11, FGFR3, COLEC12, SULT1A2, FZD5, CASP10, IRS2, LSS, ALDOB, CS, TSPAN8, IDI1, ROBO1, NAGA, IGFBP2, MS4A6A, ADAMDEC1,
IDH1, DMBT1, NQO1, DEFA6, COTL1, ARG2, LMNB1, PPP1R3C, TRIB3, BEX1, INSIG1, ADCY1, ADAMTS1, MYH11, CCNB1, IL13RA1, SAMHD1, JAG1, COQ2, TSPYL5, GPATCH8

Down-regulated or lower (247):
ABCB1, ABCB4, ACKR3, ACOT9, ACYP2, ADIRF, ALCAM, ALDH8A1, ANGPT1, ANKRD11, ANO1, APOD, AQP1, AREG, ARG1, ATG3, ATP8B1, AZGP1, BAG1, BCL2A1, BMP2, BPGM, BRD4, BTG3, CALML5,
CAV1, CCN2, CD37, CD59, CDK4, CDO1, CDSN, CETN3, CFLAR, CHAC1, CIAO3, CLIC4, CLU, CNOT4, CNOT7, COL14A1, COL7A1, COMP, CRIP2, CRK, CXCL10, CXCL11, CXCL13, CXCL14, CYB5R2,
CYTL1, DAAM1, DEPTOR, DNAJA3, EFHD1, EGR3, EIF3E, EIF5A, EIF5B, ENPP1, EPHA3, ERGIC2, ETNPPL, F2RL1, FABP5, FAM120A, FBLN5, FNDC3B, G0S2, GALNT2, GAP43, GBP1, GGH, GPM6B, GPR37,
HAVCR1, HBB, HILPDA, HINT1, HMGCS2, HSD11B1, HSD17B2, HSP90AA1, HSPA2, HTRA2, IFI27, IFI44L, IFI6, IFIT3, IFITM1, IGF1, IKZF1, IL13RA2, IL20RA, IL6R, IMPDH2, INHBA, INHBB, ISG20, ITGA6,
KLF13, KLF5, KLHL21, KRT14, KRT17, KRT23, KRT5, KRT7, LAMB3, LAMC2, LBH, LEPROT, LIF, LIMS1, LIN37, LOXL1, LPAR1, LRRC17, LRRFIP1, LSM5, LTBP2, LYPLA1, LYRM4, MAGT1, MAMLD1,
MAN2A1, MAP7, MCOLN1, MET, MFAP3L, MGMT, MIA, MICAL3, MMP10, MMP7, MMP9, MSN, MSX1, MT1H, MT1HL1, MT1X, MTERF3, NAA15, NOC3L, NTRK2, ORM1, OXR1, OXTR, PACSIN2, PALMD,
PAWR, PCYOX1, PDGFA, PERP, PGAM1, PIP, PKP2, PLAU, PLP1, PMEPA1, PMP2, POLR3G, PPA1, PPARD, PPIF, PPP1R14B, PRR7, PSMD10, PTGDS, PTHLH, PTN, PWP1, PXDN, QDPR, RAB40B,
RAPGEF2, RBP4, RBPJ, RCL1, RFNG, RIDA, RND3, RPIA, RPP40, RPS6KA1, RRAGC, RSAD2, RUBCNL, RUNDC3B, RUNX3, SACS, SAT1, SCGB1D2, SCGB2A1, SCGB2A2, SEC14L2, SEC61B, SEC62, SELENOP, SERPINA5,
SERPINE1, SFRP4, SIRT3, SKP1, SLC14A1, SLC25A28, SLC2A1, SLPI, SOX9, SRM, STAT3, STK17A, STOM, SV2C, SYBU, TAC1, TAGLN2, TCF7, TERF1, TEX10, TH, TIMM9, TLE1, TLR2, TMEM140,
TNFAIP6, TNFRSF12A, TRIM22, TSPAN13, TSPAN3, UAP1, UFM1, UGT2B28, USP6NL, VCAM1, VDAC1, VSNL1, VWA5A, VWA8, WASL, WBP4, WDR45, XAF1, ZMAT3, ZNF44, ZNF91, ZW10
